# 4-Chloro-2-Nitroaniline-1200 mg/kg in CMC-Rat-Kidney-5d

Organism: Rattus norvegicus
Source: Enrichr library DrugMatrix
Set type: genes differentially expressed in rat or human cells and tissues after a compound
Resource: https://ntp.niehs.nih.gov/drugmatrix/

Up-regulated or higher (315):
Abat, Abcc4, Acaa1b, Acadl, Acat1, Ackr3, Acsl4, Acsm2, Adh1c, Adora3, Ak4, Akr7a3, Alad, Aldh6a1, Ankrd37, Anxa1, Ap2m1, Apoe, Apoo, Araf, Arfgap3, Arid2, Arl6ip5, Atp5f1a, Atp5mc2,
Atp5mc3, Atp6v0b, Atp6v0e2, Atp6v1f, Babam2, Bach1, Banf1, Bex3, Bri3, Btbd2, Btf3, C1qb, C1qbp, C1qc, Calb1, Ccng1, Cdip1, Cdk11bl1, Cdv3l1, Chchd3, Chmp5, Chst10, Cisd1, Cldn3, Cldn7,
Cltc, Clu, Cmbl, Cnn3, Copg1, Cops4, Cox5a, Crat, Csrp1, Cstb, Ctsf, Ctsl, Cul3, Cxcl11, Cyb5a, Cyp4f6, Dab2ip, Dazap1, Dcn, Dnaja2, Dnajb9, Dnajc8, Dnttip2, Dsp, Dusp7,
Eci3, Eef1b2, Eef1g, Eif2s2, Eif3g, Eif3h, Eif4a1, Eif5, Emc3, Enpep, Epcam, Ephx1, Ephx2, Eps8, Etf1, Etnk1, Exosc5, Fam76a, Fbxo9, Fbxw5, Fhl1, Fkbp5, Folr1, Foxa3, Fth1,
G3bp2, G6pd, Galm, Gars1, Gatm, Gclc, Gclm, Gda, Gdi2, Glod5, Glul, Glyatl2, Gnpnat1, Gpha2, Gpx2, Gpx3, Grem1, Grhpr, Grn, Gsta2, Gstm1, Gsta3, Gstp1, Gstt3, Hao2, Herpud1,
Hibadh, Hif1a, Hmga2, Hmgb1, Hnrnpa1, Hnrnpf, Hpn, Hprt1, Hspa8, Ifngr1, Ift38, Inmt, Itgav, Ivns1abp, Jade1, Kcna2, Khk, Klf9, Kmt2b, Lamp1, Larp4b, Lcn2, Ldhb, Litaf, LOC685548,
Ltap1, Lypla1, Lyplal1, Mat2b, Mcrip2, Mfn1, Mgp, Mgst1, Mif, Mmp11, Mmp9, Mrpl16, Mrps18b, Msrb1, Mtss1, Nat8f3, Ndfip1, Ndufa3, Ndufb5, Nedd4l, Nherf1, Nifk, Nipsnap1, Nlgn2, Nnt,
Nop53, Nop9, Npc2, Npm1, Nqo1, Nr0b2, Nr1d2, Ntmt1, Os9, Oxa1l, Pabir1, Pah, Palm2akap2, Pbld1, Pck1, Pcsk7, Pdk2, Pecr, Pgam1, Pgap6, Pgrmc1, Pkp2, Plac8, Plekhb2, Plpbp,
Popdc2, Ppcs, Ppp1cb, Prdx1, Prodh1, Prodh2, Psma2, Psma6, Psmd4, Ptcd3, Ptprj, Pts, Pyroxd2, Rab11fip5, Rack1, Rad23b, Rai14, Rapgef5, Rarres2, Rbbp7, Rbp1, RGD1561181, RGD1564906, Rhoa, Rhoc,
Rnase4, Rnf181, Rpl10, Rpl23, Rpl29, Rpl32, Rpl39, Rpp14, Rps10, Rps11, Rps15, Rps17, Rps19, Rps20, Rps3a, Rps5, Rps7-ps20, Rps8, Rpsa, Rrp7a, Rsl1d1, RT1-DMb, Rtcb, Sat2, Selenbp1,
Selenoh, Sephs2, Sgta, Slc22a1, Slc22a12, Slc25a33, Slc25a45, Slc2a2, Slc37a4, Slc38a3, Slc3a2, Slc4a4, Slc6a8, Slc7a7, Smad4, Snrpel1, Snx2, Snx5, Spp1, Spsb1, Src, Srxn1, Stat3, Stradb, Sult1c2a,
Sypl1, Tbca, Tceal9, Tgm2, Tgoln2, Thnsl2, Timm13, Tmed10, Tmed9, Tmem150a, Tmem205, Tmem252, Tmem256, Tmem39b, Tnfrsf12a, Tns1, Tomm20, Tpm2, Tpt1, Tsc22d3, Tsc22d4, Tsku, Tst, Tubb4b, Txn1,
Uap1l1, Ube2b, Ube2j2, Ugdh, Ugp2, UGT1A6, Unc5a, Upb1, Use1, Uso1, Usp2, Vmp1, Wdfy1, Zc3h15-ps3

Down-regulated or lower (285):
Aadat, Abhd14a, Abhd14b, Acaa2, Acadvl, Acss2, Acy1, Acyp1, Adi1, Agrn, Ak3, Akr1a1, Akr1b1, Akt1, Alas2, Anapc5, Ankmy2, Ankrd13c, Anpep, Arl2bp, Aspa, Aspg, Atp1b1, Atp5f1c, Atp5f1d,
Atp5mc1, Atp6ap2, Atp6v1a, Atrnl1, Avpr2, Bckdhb, Bckdk, Bkgd, Bmal1, Bnip3l, Bola1, Bsg, Btbd1, Btg2, C13h1orf115, C13h1orf116, C18h18orf32, Calm3, Cand1, Canx, Carhsp1, Cbs, Cbx6, Ccdc47, Cd63,
Cdo1, Cela1, Churc1, Cidea, Clcnka, Cltrn, Coa5, Col4a1, Col4a5, Comt, Cops9, Cox7b, Ctsh, Cx3cl1, Cxcl12, Cycs, Dao, Ddc, Defb1, Dhrs3, Dio1, Dlat, Dnaaf9, Dpp4, Dram2,
Dus1l, Dusp3, Dynll1, Echdc1, Eef2, Egf, Eif4g2, Eln, Eps8l2, Ermp1, Esd, Espn, Ethe1, Fabp4, Fahd2a, Fam20c, Fbp1, Fgfr2, Furin, Fxyd2, G0s2, G6pc1, Gadd45a, Gbe1, Gc,
Gfm1, Gng13, Gprc5c, Gucy1b2, Guk1, H1f0, Haao, Hbs1l, HIST1H4B, Hnmt, Hs1bp3, Hsbp1, Hsd11b2, Hspa4, Hspa5, Hspe1, Iah1, Ibsp, Id3, Igfbp5, Immt, Ip6k1, Irf2bpl, Irf7, Ivd,
Jun, Kank1, Kat2b, Kctd6, Kifc1, Klc1, Pnp, Krt7, Lamtor2, Ldha, Ldhal1, Lgals3bp, LOC100910973, LOC103690178, LOC690109, Lrp2, Lrpap1, Lrpprc, Mal2, Map4k3, Mapt, Marchf6, Marcks, Mdh2, Micos10,
Mpc1, Mpnd, Mrfap1, Mrpl27, Mrps23, Mtarc2, Ndrg1, Ndufa5, Ndufb10, Ndufb8, Ndufv2, Nek7, Nfe2l2, Nid2, Nit2, Nme1, Nomo1, Nr2f2, Nudt4, Nudt7, Osgin1, Pcbp1, Pcca, Pccb, Pcolce,
Pdia3, Pfdn1, Pgk1, Pitpnb, Pklr, Plau, Plbd2, Plcg1, Plod2, Plpp3, Pmpca, Pnrc1, Podxl, Ppp1r1a, Ppp1r1b, Ppp2r5c, Proc, Prph, Psat1, Psma4, Psmb3, Psmd11, Psmd2, Psph, Ptger3,
PTHR1, Rab11a, Rab29, Ranbp1, Retsat, Rmi1, Rnf10, Rnf5, Rnpep, Rpl6, Rtl8a, S100a1, S100a16, Sae1, Samm50, Scnm1, Sdhb, Sdhd, Selenof, Selenop, Serp1, Sert1, Skap2, Slc16a1, Slc19a1,
Slc22a2, Slc25a25, Slc25a30, Slc29a3, Slc35b3, Slc35b4, Slc38a2, Slc3a1, Slc45a3, Slc6a12, Slc7a12, Slco1a1, Smad5, Smndc1, Snw1, Snx3, Sostdc1, Sparc, Spp2, Sptbn1, Srrm2, Stk10, Stmp1, Stt3b, Suclg1,
Swi5, Tardbp, Tbc1d10a, Tcp1, Tff3, Tfg, Tfrc, Thada, Thap4, Tmed7, Tmem14c, Tmlhe, Tmpo, Tpcn1, Trappc2, Tsc22d1, Tspan12, Tspan3, Txndc15, Txnip, Ucp1, Umod, Uqcrc2, Vdac2, Vdac3,
Vdr, Washc3, Wbp2, Wdr77, Xpo7, Xylb, Yipf1, Yipf5, Zfp36l1, Znrf1
